CPC013 VCAP 24H-BRD-K96274284-10.0
Homo sapiens, Enrichr library LINCS L1000 Chem Pert

Set type: genes differentially expressed after treatment with a drug or compound
Resource: https://clue.io/

Up-regulated or higher (57):
- TP53 (tumor protein p53)
- ACSL5 (acyl-CoA synthetase long chain family member 5)
- CA5BP1 (carbonic anhydrase 5B pseudogene 1)
- PTGDR (prostaglandin D2 receptor)
- EDNRB (endothelin receptor type B)
- GPATCH8 (G-patch domain containing 8)
- BIN3-IT1 (BIN3 intronic transcript 1)
- ASCL1 (achaete-scute family bHLH transcription factor 1)
- ART3 (ADP-ribosyltransferase 3 (inactive))
- CDKN2A (cyclin dependent kinase inhibitor 2A)
- FCER1G (Fc epsilon receptor Ig)
- ASMT (acetylserotonin O-methyltransferase)
- ETHE1 (ETHE1 persulfide dioxygenase)
- ATXN7L1 (ataxin 7 like 1)
- APOC4 (apolipoprotein C4)
- DYNC1LI2 (dynein cytoplasmic 1 light intermediate chain 2)
- CACNA1D (calcium voltage-gated channel subunit alpha1 D)
- ANKMY1 (ankyrin repeat and MYND domain containing 1)
- SNCA (synuclein alpha)
- CCDC144A (coiled-coil domain containing 144A)
- EIF1AX (eukaryotic translation initiation factor 1A X-linked)
- AKT1 (AKT serine/threonine kinase 1)
- NR0B1 (nuclear receptor subfamily 0 group B member 1)
- ULK2 (unc-51 like autophagy activating kinase 2)
- BNC2 (basonuclin zinc finger protein 2)
- RBM6 (RNA binding motif protein 6)
- AKT3 (AKT serine/threonine kinase 3)
- CDC5L (cell division cycle 5 like)
- CDKN2D (cyclin dependent kinase inhibitor 2D)
- CDK1 (cyclin dependent kinase 1)
- GYG2 (glycogenin 2)
- ADGRB3 (adhesion G protein-coupled receptor B3)
- PLS1 (plastin 1)
- ASGR2 (asialoglycoprotein receptor 2)
- DTL (denticleless E3 ubiquitin protein ligase adapter)
- GABRP (gamma-aminobutyric acid type A receptor subunit pi)
- SLC25A46 (solute carrier family 25 member 46)
- FASTKD2 (FASTK mitochondrial RNA regulator 2)
- CDC14A (cell division cycle 14A)
- BAIAP2 (BAR/IMD domain containing adaptor protein 2)
- BHMT (betaine--homocysteine S-methyltransferase)
- CRB1 (crumbs cell polarity complex component 1)
- DDB2 (damage specific DNA binding protein 2)
- HDLBP (high density lipoprotein binding protein)
- CXCR1 (C-X-C motif chemokine receptor 1)
- CD6 (CD6 molecule)
- ATN1 (atrophin 1)
- ELK4 (ETS transcription factor ELK4)
- CRY2 (cryptochrome circadian regulator 2)
- FOXG1 (forkhead box G1)
- THRA (thyroid hormone receptor alpha)
- HSD17B12 (hydroxysteroid 17-beta dehydrogenase 12)
- DSP (desmoplakin)
- GUCY1B1 (guanylate cyclase 1 soluble subunit beta 1)
- CLPP (caseinolytic mitochondrial matrix peptidase proteolytic subunit)
- GYS1 (glycogen synthase 1)
- CD164 (CD164 molecule)

Down-regulated or lower (52):
- ARHGAP28 (Rho GTPase activating protein 28)
- BCAR3 (BCAR3 adaptor protein, NSP family member)
- BMP5 (bone morphogenetic protein 5)
- BNIP3 (BCL2 interacting protein 3)
- CCNP (cyclin P)
- CTAG2 (cancer/testis antigen 2)
- DLEC1 (DLEC1 cilia and flagella associated protein)
- DOCK6 (dedicator of cytokinesis 6)
- DTNA (dystrobrevin alpha)
- EPS8L2 (EPS8 signaling adaptor L2)
- ERAP1 (endoplasmic reticulum aminopeptidase 1)
- EZH2 (enhancer of zeste 2 polycomb repressive complex 2 subunit)
- HAVCR1 (hepatitis A virus cellular receptor 1)
- ID3 (inhibitor of DNA binding 3)
- IFNA14 (interferon alpha 14)
- IGFALS (insulin like growth factor binding protein acid labile subunit)
- IL12A (interleukin 12A)
- IQSEC3 (IQ motif and Sec7 domain ArfGEF 3)
- ITGA6 (integrin subunit alpha 6)
- KDM4A (lysine demethylase 4A)
- KLHL9 (kelch like family member 9)
- KLK13 (kallikrein related peptidase 13)
- LPCAT4 (lysophosphatidylcholine acyltransferase 4)
- MLN (motilin)
- NOP14-AS1 (NOP14 antisense RNA 1)
- NPAS2 (neuronal PAS domain protein 2)
- NPEPL1 (aminopeptidase like 1)
- NPM1 (nucleophosmin 1)
- NQO2 (N-ribosyldihydronicotinamide:quinone dehydrogenase 2)
- NR4A2 (nuclear receptor subfamily 4 group A member 2)
- NRSN2 (neurensin 2)
- NUDT21 (nudix hydrolase 21)
- OGT (O-linked N-acetylglucosamine (GlcNAc) transferase)
- PKLR (pyruvate kinase L/R)
- PLXNB2 (plexin B2)
- PPIA (peptidylprolyl isomerase A)
- PRDM2 (PR/SET domain 2)
- PRKCI (protein kinase C iota)
- PTMA (prothymosin alpha)
- RAB4A (RAB4A, member RAS oncogene family)
- RADX (RPA1 related single stranded DNA binding protein, X-linked)
- REEP4 (receptor accessory protein 4)
- RFC2 (replication factor C subunit 2)
- RPA1 (replication protein A1)
- RREB1 (ras responsive element binding protein 1)
- SEC22B (SEC22 homolog B, vesicle trafficking protein)
- ST8SIA2 (ST8 alpha-N-acetyl-neuraminide alpha-2,8-sialyltransferase 2)
- TAF6 (TATA-box binding protein associated factor 6)
- TEAD3 (TEA domain transcription factor 3)
- TGFBR2 (transforming growth factor beta receptor 2)
- TGM2 (transglutaminase 2)
- TM4SF1 (transmembrane 4 L six family member 1)
